Organism: Homo sapiens
Source: Enrichr library L1000 Kinase and GPCR Perturbations
Set type: genes differentially expressed after knockdown, knockout, mutation or overexpression of the named gene
Resource: https://clue.io/

Up-regulated or higher (300):
AAK1, ADRB2, AFF2, AKAP5, AMELY, ANKRD36BP2, AP4E1, ARHGEF11, ASB1, ASCL2, ASIC3, ATP1B4, ATXN3L, AVL9, AVPR1A, AZGP1P1, B3GALT5, BEST1, BTNL2, C19orf73, C1QTNF1, C5AR2, CACNA1C, CALCR, CAMK1G,
CCDC82, CCL7, CD28, CDKN2D, CELF1, CEP350, CFAP46, CFAP74, CHRNB3, CLEC4E, CNKSR2, CNNM2, CNOT4, COL19A1, CREBBP, CREBL2, CRHR2, CRYBA1, CSF2, CTAGE11P, CUL4A, DCLRE1B, DIAPH2-AS1, DISC1, DNAH3,
DOCK5, DRD1, DRD3, DTNA, E2F3, EIF5A2, EML3, EPHA5, ERICH1, EVI5, EXOC6B, FAM224A, FBXO40, FBXO41, FBXO42, FETUB, FEZF2, FOXE1, FOXE3, GABRA4, GAD2, GARNL3, GCKR, GJA5, GLRA1,
GLRA3, GNAT2, GNGT1, GNRHR, GOLGA8G, GP6, GPATCH3, GPR22, GPR31, GPR45, GRIA1, GRIK3, GRIK4, GRM6, GRM7, GTPBP10, GTPBP2, GUCY1A2, GUCY1B2, H3C12, HCN4, HOXB8, HR44, HS3ST3B1, HSF1,
HTR1E, HTR2A, HTR2C, ICAM5, IDI2-AS1, IFNA6, IKZF1, IL1A, IL36R, IMPG1, INSL6, IQSEC3, ITGB1, ITSN1, ITSN2, JAK3, KCNB2, KCNIP2, KCNJ10, KCNJ14, KDM2A, KDM4A, KIAA1549L, KIAA1654, KIF25-AS1,
KISS1, KNL1, KRT84, KRTAP1-3, LARP4B, LATS1, LDAF1, LFNG, LGALS13, LIFR, LILRP2, LOC100130354, LOC100505960, LOC100507164, LOC400084, LPAL2, LRTM1, MAGEC3, MAPK4, MAPK8IP2, MAPKAPK5, MAPKBP1, MARK2, MASP1, MAST2,
MAU2, MCF2, MCFD2, MDM2, MEAK7, MGC4859, MIP, MLLT10, MORC1, MPL, MR1, MROH9, MSTN, MTMR7, MTNR1B, MTSS1, MTUS2, MYO7B, MYOZ2, N4BP1, N4BP2L2-IT2, NABP1, NAG18, NEUROD2, NEUROG3,
NIPAL3, NKX2-5, NPBWR2, NR5A1, NRAP, OMP, OPN1SW, OR2J2, OR2J3, OR2W1, OR7A10, OR7C1, OR7E19P, OTOF, OXCT1, PACC1, PARD6B, PARP11, PCDH11Y, PCDHA6, PDCD1LG2, PDE12, PDE6C, PDZD7, PF4V1,
PHF24, PI4K2A, PIK3R4, PIWIL2, PMCHL1, PPBPP2, PPFIA3, PPP1R37, PPP1R3A, PPP4R4, PRDM2, PRMT8, PRO2964, PSG1, PSG11, PSG6, PSMD2, PTPN1, PTPRJ, PTPRR, PURG, PVT1, RAB7A, RAD21L1, RARS2,
RAVER2, RBM34, RCVRN, RELA, RERE, RFPL1, RFPL1S, RFX1, RGL1, RGS12, RGS6, RHBDL1, RUNX1, RYR2, SCAND2P, SCIN, SGCG, SIGLEC8, SIRPB1, SLC25A30, SLC25A42, SLC2A4, SLC7A4, SMG6, SMIM2,
SPATA6L, SQSTM1, SRCAP, STAP2, STIM1, STMN3, STX6, SYNPO2L, TAF1B, TAP2, TAS2R7, TAS2R8, TBR1, TBX1, TGFA, THPO, TLL1, TMC7, TMOD2, TNFRSF25, TNIP3, TRAFD1, TRIM33, TRMT44, TRPC2,
TRPM1, TRPM6, TTC22, TTTY2, ULK4, URB1, USP34, VPS13D, WNT6, WRNIP1, WSCD2, YIPF4, ZBTB40, ZNF154, ZNF205-AS1, ZNF280A, ZNF343, ZNF407, ZNF460, ZNF549, ZNF674, ZNF695, ZNF749, ZNF771, ZNF81

Down-regulated or lower (300):
ABCD4, ABCG4, ACAD10, ACADS, ACTL7B, ADAM20, ADGRB1, ADORA1, AKAP4, AKTIP, ALG12, ALKBH4, ALPI, AMOT, ANP32CP, AP3B1, APC2, ARMC7, ARR3, ASMT, ATF6B, AURKA, B4GALT7, B9D1, BABAM1,
BCKDHB, BCL2, BLOC1S1, BMP3, BRF1, BRF2, BTBD7, BUB1, C13ORF41, C1QBP, CACNA1B, CACTIN, CCDC134, CCDC15, CCDC28B, CCDC57, CCIN, CCNB2, CDC25C, CDK1, CDK10, CENPI, CENPO, CEP43, CFAP410,
CHIA, CHRNA10, CIB2, CINP, CLCN1, COMMD4, COPE, COTL1, CRISP1, CROCCP3, CRYBB2, CSNK1G1, CT62, DCLK2, DDX28, DECR1, DEFB126, DHFR, DOK4, DONSON, DOP1A, DRG2, ECH1, EDDM3A, EDDM3B,
EFCAB11, EIF3K, ELL, ELP6, ENTPD2, ESR1, EXD3, EXOSC9, EXTL3, EYA3, FAAP100, FAM182B, FAM66D, FANCA, FASTK, FBXO24, FOXP3, FSHR, FUT5, FUZ, FZR1, GALK1, GFER, GFOD2, GJA8,
GLMN, GLP1R, GMEB1, GNL3LP1, GOSR2, GPR32, GRIP2, GRK1, GRTP1, GTSE1, GUCA1B, H4C2, HAB1, HACL2, HAUS5, HDAC2, HFE, HJURP, HNF1A, HOXD12, HOXD9, HR, HTR1D, IARS2, IBSP,
IBTK, IKZF4, KCNA4, KCNJ5, KCTD2, KIF18B, KLF12, KLHL22, KLK15, KRT19P2, KRT8, KSR1, LLGL2, LMAN2, LOC100287483, LOC100507284, LOC646934, LOC729799, LOC79999, LOC80054, LRFN3, LRRC20, LRRC75B, LY6G6E, MADCAM1,
MED16, MKS1, MLL4, MLXIPL, MOSPD3, MRNIP, MRPL12, MRPS12, MRTFA, MSH3, MTHFR, MTMR8, MXD3, NACA2, NCAPG, NCAPG2, NCAPH2, NCLN, NDUFA2, NDUFB7, NECTIN1, NF2, NFKBIL1, NKX6-1, NME1,
NMT1, NOL12, NPFFR1, NR2F6, NRF1, NSD1, NUDT21, NUDT7, NUP160, NUP188, NUP205, NUP54, NUP85, OCEL1, OCLM, OCRL, ONECUT1, ORC3, OSM, OTUD7B, P2RX2, P2RX3, PAICS, PAK4, PAXIP1,
PCDHB11, PCDHB12, PCDHGA1, PDCD1, PDIA2, PDX1, PELP1, PFDN1, PHF7, PIK3R2, PLK4, POLG, POLR2C, POLR2I, POLR2L, PPIE, PPP1R2C, PRCP, PRKACG, PRLR, RAD51, RARA, RBBP9, RBMS2, RECQL5,
REPS1, RGS11, RIBC2, RMND5B, RPL23AP53, RPL27, RPL30, RPL7A, RPN1, RPS10, RPS12, RPS18, RPS23, RPS3A, RPS4X, RPS6, RPS6KA4, RPSA, RRS1, RTEL1, SCTR, SDK2, SGTA, SHPK, SLC2A11,
SLC35B1, SLC38A12, SOCS3, SOX1, SPAG11A, SPAG5, SSBP1, STIL, STUB1, SUMO4, SURF1, TBC1D29P, TBCD, TCF25, TIMELESS, TLX2, TMCO1, TMEM208, TMEM238L, TMEM94, TOP3A, TPSD1, TRAPPC9, TRGV5, TRIM17,
TTC38, TTK, TTLL5, TUB, TUBA3C, TUBB7P, TXNRD2, TYW1, UBE2C, UCP3, UFL1, USP22, USP39, USP49, WDR25, WDR59, WDR62, WFDC8, WRAP53, ZBTB7C, ZNF280B, ZNF35, ZNF444, ZP2, ZPR1

Gene list: NR2F6 knockdown 96h A549
